Gene list: Pentamidine (isethionate)_NCI-H460
Species: Homo sapiens
Database: Harmonizome dataset Tahoe Therapeutics Tahoe 100M Perturbation Atlas
Description: Pentamidine (isethionate) perturbation in NCI-H460 cell line (Tahoe Therapeutics)
Set type: drug perturbation
Association: gene-drug perturbation associations by differential expression of gene following drug perturbation
Measurement: gene expression by RNA-seq

Increased expression (100):
COL5A2, PSD3, VIM, HSP90AB1, B2M, IGFBP3, RASSF8, HSP90AA1, RPS12, TMX4, PLCB1, GBE1, ZEB2, KTN1, RPS6, CD109, LIMCH1, PRKAA2, P3H2, KIAA0825, PTPN12, SET, PYGL, CDC42BPA, CENPF,
DNER, EEF2, TMSB4X, SEMA3A, SERPINE2, CHL1, TOP2A, RPS2, ENO1, LAMB1, SLC2A13, SLC16A6, RPS27, LRRFIP1, RPL37A, PRKN, MCL1, MT2A, TMTC2, TPM3, CTSC, ASTN2, RPS17, IFIT3, EPB41L3,
SLC39A8, RPS3, ATRX, DGKD, UBXN4, NPM1, AKAP9, LSAMP, RPL3, CEP350, IMMP2L, TNFAIP3, DCBLD2, SCARA5, MSN, TENM2, RPS8, SLK, RPL26, RAI1, S100A6, TNIP1, RPL18, RPL5, HNRNPA1,
PTPRD, CDH11, GPAT3, TENM3, SLC2A3, ANTXR1, BNIP3, RPL21, HLA-A, RABGAP1L, PTEN, SAMD4A, INVS, SEMA3D, SOX4, PDGFA, SLC44A1, CEP170, PRPF40A, DPP10, RPL14, HSPD1, HNRNPA2B1, ESM1, PDE7B

Decreased expression (100):
HSPA5 GAPDH HSP90B1 VCL TPT1 TM4SF1 NT5C2 SPOCK1 COL8A1 PDE4D SMYD3 RPS24 PTMA ATP2B1 INTS6 SLC7A11 SPAG9 NAMPT CD55 ACTG1 ELL2 KYNU TFPI2 POLR2A ATP1B3
FNDC3B VDAC1 RBM39 SMOC1 CXCL8 IGF1R TRIO ERO1A HLA-B CREB5 PABPC1 EIF1 GMDS RNF19A PUM2 NFE2L2 ARF1 ZSWIM6 KDM3A NDRG1 STC1 SQSTM1 NCOA7 SMAD2 ADGRD1
PM20D1 CYP1B1 FMNL2 UBC USP3 RPL38 RPLP1 RAB31 RAB3GAP1 MARCHF6 ARIH1 NAP1L1 IFRD1 MED13 OGA PDLIM5 IARS1 ZFAND3 MAML3 RPL35A NABP1 TFRC RAB1A SH3KBP1 NUP58
MDM2 GARS1 DSCAM TSC22D2 RAP1B STAU1 GLS2 P4HB NALF1 BMP6 LMAN1 WSB1 WDR43 LRPPRC HNRNPH1 PSMD14 TAF1D UBAP2 RBPJ B4GALT5 RALY GPRC5A FOXK1 MKLN1 AGAP1
